Organism: Homo sapiens
Source: Harmonizome dataset Carcinogenome Chemical Perturbation Carcinogenicity Signatures
Set type: small molecule perturbation
Association: gene-small molecule perturbation associations by differential expression of gene following small molecule perturbation
Measurement: gene expression by L1000 assay

Increased expression (1000):
PRAF2 RAP1GAP HMOX1 FOXO4 WFS1 GNAI2 ST3GAL5 PLA2G15 ALDOC SKIC2 PTPN1 INSIG1 CEMIP2 DNM1 GAA GRN OCEL1 ANO10 STAT3 POLD4 VAT1 ID2 CDKN1C KCTD5 CDPF1
FGFR4 FOS CASP9 DNAJB2 TCFL5 PHKG2 SPAG4 IGF2R NOSIP PPARG LGMN DYRK3 VPS8 GDI1 TUBB2B CCNA1 ATG2A TMEM50A GMCL1 RING1 SSBP2 STXBP1 GABARAPL2 GOLGA7 WIF1
NPC1 UBE4A BNIP3L RMC1 DNAJB1 SDF2 H2BC21 APBB3 SLC25A44 PIK3R3 SARAF AAMDC NFS1 KLHL21 HECTD3 HDAC5 ABCF3 WDR19 VPS11 YIPF1 JARID2 MOSPD3 ABCG1 RAB4B GCC1
HADHB ENAH STUB1 POLG2 MYLK TIMP2 FIG4 TUBB4A NQO2 METRN ARFIP2 CYB5R1 MCOLN1 WDTC1 MALT1 CARMIL1 IGFBP3 FYN STX1A RTF2 HMG20B TESK2 HINFP LDHC SENP2
GOLGB1 SMIM29 TKTL1 GNAI1 CLBA1 GALNS ABCD3 RBBP5 SQSTM1 SPSB3 MAP1LC3B EXTL2 CCDC92 CTR9 NME5 VIPAS39 KLHL26 DFFA CALCOCO1 LSR SMARCD3 GNG7 MARCHF3 OSBPL9 WHR1
GCC2 EPB41L2 ABHD4 CDIPT KIF3B CSRNP2 ATF3 SETD3 GET1 FAM117A CDK5 NUCB2 TM7SF2 LCMT1 MAN2B1 ALAS1 P3H1 MAST3 CCDC28A CTSA SEMA3A LRPAP1 CRK ITM2C PBXIP1
PDE6D SEPHS2 PIGT PWWP3A NME7 ACLY ACAD10 PLAAT3 FAT1 PHC1 MAOB RBKS TBPL1 AKR7A2 ASB6 WIPI1 SNAP29 IDUA HABP4 ASAP3 UBE2L6 TNFSF9 OTUD3 ASMTL STX5
PGAP6 CHSY1 COL21A1 MAPK3 TCTN1 PGPEP1 FBXO2 GALT MMP24OS ISG15 P4HA2 IZUMO4 RRAGD NIT1 SH3BP5 PSMD2 HMBOX1 USP20 TXNRD1 ZCCHC24 VAMP7 FAH SMYD3 SERPINE1 ACAD8
IFI6 RPS6KC1 COG4 BEST1 PINK1 STIMATE MYLIP CIRBP VKORC1 DKKL1 TBC1D10C MMD TTLL1 DALRD3 SOX4 ACAA1 ATP1B1 NIPSNAP1 CYB5R3 ATMIN PEPD BBOF1 ALDH2 DNAAF11 IFT81
KIF5C EFHC1 MPC1 NRDC SLC25A20 NDRG3 SPATA2L PIK3R4 HYOU1 RNF103 SNAPC2 ABCA7 NFIL3 ROGDI MLYCD PPT2 SERPINA5 TRIM24 SRP14 KIAA0319L WIPF2 TSPYL2 WDR47 HCFC1R1 EPHX1
CLDND1 KCTD13 RSU1 HSPA1B SPG11 FXYD7 DDX24 RAB6B TRIM62 CRBN PIERCE1 MARCKSL1 SLC2A6 NDRG4 FUCA1 INTS3 TMEM135 GALNT10 ADGRL1 PLEKHO2 FAM8A1 PAFAH1B3 PPP1R2 RRAGA COG2
MMAB KIAA0513 SMPD1 GLRX NAA11 MARCHF2 TUBG2 ATP1B2 CHMP5 FASTKD5 BBLN MMUT PCDH17 RABAC1 HEBP1 PMAIP1 VSIG2 CIB2 PZP ATP7B VWA1 TSHZ2 TEX2 MARK4 DXO
USP8 CALU TENT5A ELOB PCYOX1L DNAL4 UNC5B TPST2 ATG4B SNAI1 KDM5A HLTF KLHL24 RASL11B TUFM INSR TLE3 TRAFD1 RAD17 INHA RUNX3 TERF2IP OSBP EGR1 H2AC6
GPR137B NXPH4 EIF4A2 NELFE PLD3 GPX4 CDK5RAP3 ABHD6 PAIP2B PCBP3 UNC119 DNAH3 SERPINI1 PTTG1IP ZCCHC14 CBR1 WHRN ALDH6A1 TECPR2 HMGCL BBS1 CHMP1B LZTR1 RTL8C ACTR5
SMARCA1 ZNRD2 GTF2B TRIB2 DDX27 EFNA3 TMEM59 CATSPER2 NISCH SLC9A5 KDM5B RNF114 MUL1 MXD4 PLPPR2 CYB5R5 CYP11B2 BCORL1 MAGEB2 WASHC5 RUBCN SALL2 FOSB KCNS3 SDC3
SERINC1 ATP6V1D MYL9 SLC25A4 WDR26 KDM6B MLF1 SEPTIN6 NTS ACSBG2 DZANK1 GSTA3 BPHL RNF34 MBD1 HSD3B2 CADM1 ELOVL5 NDRG1 SGCE TP53BP1 TPST1 TMEM41B TSNAXIP1 THBD
GADD45B PRKCZ OSBPL2 PORCN RAB8B CDK2AP2 KIF3C PLIN2 MGST3 DNAJC4 KHDC4 PRSS23 IFT52 GCDH PLEKHB1 MAN1A1 MAPK8IP2 CSF1R PRAME TMCO6 PPP2R5B GSTA1 ZDHHC7 RAB3A MMP1
PLCD1 PPP1R11 NECAP2 NPHP4 HPS5 YPEL5 SPINK2 VWA5A LSM14B PIEZO2 EGFL7 PSENEN PHF1 PFKFB2 SLC35E2B CEBPA SLC8B1 FAM131A ZNF277 PACS2 TTBK2 SIRT2 TLE6 CHMP2A ZNF778
GNA12 LMBRD1 CST2 LRRC36 MTCL1 KLHDC10 TBX3 CDK19 APBB1 TOR1B ANKS1A C1QTNF3 ABCB9 LMTK1 CCS SYF2 APOA4 CRELD1 KCTD17 FGF9 ABCA1 REPS2 NSF CMTR1 SERINC3
PHF20L1 VCY1B KPTN PRKAR2B EDNRB AHCYL1 MAP3K3 COPB2 CFAP44 SERTAD3 IRF7 RRAS RRAGC DHCR7 TMCO1 BAMBI TSPY2 MFAP1 TRAK2 PPP6R1 NDUFB5 GFOD1 HDAC3 ACD GAL3ST4
MRNIP CTSF RNASE7 MAGEH1 UBXN7 RAB31 DLX2 SPAG9 GABARAPL1 CRYZL1 APLP1 CYB5A NGFR UBL5 RASGRP2 RUSF1 RNF40 SPATA2 IDH1 DGAT1 SNTA1 TTLL3 KLHDC4 PHKA2 SLC7A7
NPTXR PPME1 IFT88 DHX40 SH3GL3 SH3BP4 CLTC CETN1 MYO9A GTF3C1 PPFIA3 KTN1 ENPP4 GSTM3 TMEM53 CRISPLD2 RB1CC1 CEP104 TRIM52 APH1B OTUB2 ASAH1 ADRA2C FAM168A TK2
ARL3 CLEC16A AGER CD55 THTPA TSC2 LIG4 ANOS1 AGAP1 BMPR2 LPCAT3 TBC1D19 HPCAL4 SFTPA2 PLPP6 RNF122 VPS52 TSG101 FGG TSGA10 CYP4F12 SRP54 CLCN6 SPCS1 TMEM132A
SIPA1L1 WIPI2 PADI2 PFKFB3 CANT1 FSCN3 PCMTD2 PLCG2 BRAF IFI30 RAB11FIP1 ACOT8 NCALD PPP4C FCHO1 MKLN1 TTC3 BBC3 YTHDF1 LIN7B H1-2 FUT8 YIPF3 MACO1 RGL2
PEG10 HOMER2 SLCO1C1 RER1 TUSC2 C4A ARMCX3 SCPEP1 NXF3 SIX1 GSTM4 RNF128 SLC22A17 MAPRE3 ARHGEF40 LIN37 MARF1 FAM50A SEMA3G DLGAP4 ZNF331 ZCWPW1 AKR1A1 SEC22B FDFT1
CETN2 TFE3 MIDEAS MKS1 LMAN2L PRCP SNAP23 ZNF260 TRIM23 PMM1 ARAP1 KIF1B NCK2 KIFC3 PEX19 UNC13B HSDL2 RNF11 RGN PRX SREBF1 KIAA0040 KYAT1 S100A4 DZIP3
DNAI4 CLTCL1 NME3 ZC2HC1A PRSS53 ABHD8 VRK3 TNRC6B NXF2B TAGLN CD3E PCMT1 CITED2 SOCS4 XYLT1 CHGA SH2B1 SHFL ARHGAP29 NCOA1 PLAAT4 CBX4 MUTYH CTC1 SHARPIN
SLC22A4 SIK2 NBAS YJU2B BNIP3 MFAP2 MED13L TSPAN13 LEPROTL1 SNIP1 BBS9 SIRT3 ACO1 CCDC25 RNF5 FGFR1 TSC1 HSPA1A ADGRG2 LMBR1L PAOX SPATA6 DMAP1 DRC9 ITGAX
PITPNA ADAM10 PPP1R16B NDNF UBTD1 CNNM2 ARHGEF18 COMP LANCL1 LOC112694756 NR4A1 AGBL5 IFT20 UBN1 FECH ROM1 ZW10 SLC9A1 SLC35E1 FURIN AKTIP SIN3B APPL2 HAL INTS11
PHKB CLCN3 SEMA4F SLC67A1 YPEL1 SIPA1 SIGIRR PI4KA SPTBN5 OLR1 HERC1 TRIM37 RNFT2 AQP2 ATOSB DNAJC12 EGR3 WDR44 YIPF5 CNPY4 POLI GAREM1 CHKA CTF1 AGPAT1
GPC4 ATP6V1E1 PSME1 TMPRSS15 RIOK3 RSRP1 ABCB6 ETNK2 TBC1D17 NEK11 ATP2B1 ERMP1 ACOT13 BTG1 HIF1AN CHI3L2 TMEM45A CACNA2D2 SULT1C4 ZER1 WDR7 TIMM10B ETV5 VASH1 OSER1
MSRB1 ZNF212 LDHD CALCOCO2 KIFAP3 CRADD DAAM2 STAT2 EPB41L1 ALDH4A1 EZR SYNDIG1 PLA2G6 ASCL3 RAB26 LRCH4 KIF17 KIAA0930 ZMIZ1 MPPED1 SURF1 ULK1 TEX14 TRIB1 GRK5
FTL H2AC19 HOOK1 CST8 FKBP1B ZFAND3 ZNF281 EGLN3 MAF CRLF1 CYP4B1 MCOLN3 KATNB1 CUTA ADAP2 SS18L1 ARL8B PHF7 SECISBP2L IRF2BP1 GM2A ATXN3 AQP5 LMCD1 NKIRAS2
RIC8A TMEM59L KIF5A FLRT1 PPP1R15A SYN1 MAN2B2 BCL3 ABCD1 MACIR KDELR1 ZBTB40 CUL7 COL1A1 ARMCX5-GPRASP2 WWC3 ATP6AP2 DIABLO TNFRSF13B GLG1 IST1 IFT46 RCOR1 ZSCAN32 LOC124900388
GULP1 GAGE8 FAM184A ABHD17A TCF15 IQGAP2 TMEM127 REEP1 SPANXB1 JUND IL11 RTN2 SCGB1A1 PLA2G2D PAPSS1 SERPINE2 ZNF556 SLC50A1 CSNK1G2 MFSD1 ARHGAP17 PTPRT RND1 HIP1R HSD17B8
CRISP2 NR4A3 DPM1 DHRS2 CYP21A2 SHC2 RETREG1 TENM3 MMP24-AS1-EDEM2 ZBTB22 PLXNB3 EDIL3 ZNF224 ATG101 DGKD FLVCR2 MTCH1 RIC8B TMEM134 NEO1 MSH5 SEC14L5 GLT8D2 DDOST NEDD9
EPPK1 SEMA6C MAGEF1 TMUB2 FXR2 MFN1 ALX3 COPG1 MAGT1 CFAP45 COMMD9 PRM2 STX2 PHF21A SFXN3 SPANXA1 MEF2D SYP BMP5 ACTL8 ODF2 OBP2A WBP1L RTN3 DCUN1D2
CST4 ELAVL3 NLGN3 SHCBP1L FAM53C TCIM AGTPBP1 HSBP1 TBC1D10B SSR3 MBTPS1 KCNJ10 MYL10 UNKL ARPIN-AP3S2 SLC37A4 ANKMY2 H2AC25 ANKRD55 BAHD1 COLGALT2 GPSM3 ZNF394 CLDN10 NOX5
CTBS CYP19A1 DENND1C ATF6 VAV1 NFRKB KCND1 EDEM1 PTGDS RETN EIF4G3 WDR45B IFT38 CLMN ADCYAP1 TTC17 KATNIP NUCB1 CYFIP2 BSDC1 SUCO HADHA TTC28 NEK1 NAGK
BRINP1 PRR14 DOCK1 ZFP36 QARS1 TMEM184B ARVCF ITFG1 GNS CYP17A1 OGFOD2 STAT1 MPPE1 RASA4 BCKDK CEPT1 HBA1 PARK7 DLGAP3 EMC3 PPM1D LMF1 HEXIM1 ATP7A PI4K2A

Decreased expression (1000):
PSMB8, CCNA2, FOXM1, MAD2L1, KIF4A, CDC25B, CDC20, KIF14, KIF11, PLK1, KIF20A, UBE2C, CDC45, CCNB2, CCNB1, PCBD1, ASPM, CDK1, DERA, ADI1, MYC, HJURP, TTK, CDCA8, ZWINT,
C1QBP, BIRC5, TUBB6, CDCA3, HMMR, DLGAP5, CKS1B, TOP2A, KEAP1, DCK, CENPA, PRC1, NCAPH, AURKA, LMNB1, S100A6, TMEM109, MYBL2, LPGAT1, SPAG7, DEPDC1, ISOC1, MCM3, CDK4, SPC25,
HMGB2, NUP85, SUV39H1, MRPL12, ELOVL6, CHEK1, NUSAP1, MKI67, STAP2, ATF5, MICALL1, PBK, TPX2, KIF15, RACGAP1, NDC80, CBR3, TEX10, AURKB, MSRA, PTTG1, FEN1, ERCC6L, CEP55, TP53,
KRT14, TROAP, DEK, FXN, TK1, FANCI, ANP32B, KIF23, POLA2, MRPL58, SYPL1, GAR1, TSEN2, GTSE1, TMPO, CLN6, BORA, NEIL3, STMN1, SLC35F2, CENPE, MCM5, NOP16, FBXO5, DCTD,
DNAJC9, DPH2, TIMM9, TRIP13, TACC3, RRM2, MRPS7, H2AZ1, NEK2, PCNA, SCRN1, KIF18B, MCM7, FGFBP1, PIMREG, TCERG1, SHCBP1, PUF60, PLP2, GINS1, MSN, HOXA10, CENPM, LBR, RAD51AP1,
TSPAN4, HMGB1, RAB25, MRPL15, PMF1-BGLAP, IMP4, OIP5, SMC4, TRMT5, ARHGAP11A, YKT6, FASN, CENPU, VBP1, PLK4, CNDP2, KIFC1, NFKBIA, CDKN3, MRTO4, MORC3, RAN, KIF18A, PGM1, MCRS1,
YEATS4, DDX39A, PCLAF, NAT10, MCM10, BLCAP, PSRC1, WDR43, PUS1, SLC25A13, MRPL9, EXOSC8, DTYMK, ECT2, PPRC1, RFC3, CHAF1B, RFX7, CDT1, SMAGP, BRCA1, IRAK1, SNRPA, NCAPG, MCM6,
HMGN2, SMNDC1, HNRNPAB, NSMAF, AIMP1, MAK16, ENOPH1, STAT6, NUP54, NUDT15, FIRRM, SPDL1, IRX4, DDIT4, ACOD1, GPR87, DUT, AIMP2, DBF4, POLK, CDC25A, TEAD4, ABCE1, THUMPD2, HSPD1,
NME1, CENPN, GINS2, SLC39A1, ZCCHC10, DHFR, KRT5, ABT1, SRSF2, ACOT2, DKC1, SORBS3, ANXA1, SESN1, PDSS1, MELK, CDCA4, NMI, TRMT11, WDR74, GJB5, CEBPD, IL1A, TLCD3A, DTL,
VRK1, SRSF3, MRPL11, MBNL1, PTPN9, GINS3, PHF2, INPP4B, MRPS2, S100A8, AUNIP, ITGAE, SMPD4, MLLT11, HNRNPM, EOGT, JADE2, PARPBP, SINHCAF, NOL11, IVL, PLSCR1, FOSL1, ESRP2, MINDY1,
CHEK2, PSMD14, BUB1, LSM5, URGCP, PSMB10, ERAP2, PA2G4, NCAPG2, GPSM2, LOC102724594, MZT2B, RPN1, MIS18A, STAG2, TMEM267, NSD2, NCAPD2, PYGL, CCDC86, MCM9, HNRNPA2B1, ANAPC1, NDUFB2, PGAM4,
SLC5A6, TIMCC, RPIA, ASF1B, GEMIN4, SKA1, RBMX, CDC25C, COA3, CENPF, SNRPA1, ELAC2, DDX56, RCC1, CYREN, CTDNEP1, CKS2, HNRNPA3, NUDT1, PAK1IP1, BCAP29, GADD45GIP1, CKAP2, FBXO7, TIMM23,
IARS1, CTPS1, FIS1, IGFBP6, CTPS2, SENP6, RRP7A, MZT2A, KRT6A, ARHGEF5, TCOF1, RBL1, RFWD3, ARHGDIB, DNMT1, NEMP1, CDK6, DCAF17, RRAS2, NETO2, YARS2, ATIC, SEPHS1, PSMB6, SREK1,
SETMAR, SNRPE, CRCT1, IL4R, KLK5, SPRR1A, PKP3, POMK, RGS2, SPAG5, ASCC3, METTL1, GNA15, BARD1, SYNCRIP, DCPS, SOAT2, TIPIN, BDH1, WDR82, MTPAP, DDX28, MMP14, SNRPB, TMA16,
EVPL, GTPBP8, TIMM13, TRIM22, EIF4E, PTGES3, RAB27A, XPO1, NUCKS1, VANGL1, CBLL1, MTHFD1, ST6GALNAC2, PCF11, GTPBP6, BRIX1, MRPL23, HDGFL3, HMGA2, RAD51, HNRNPH3, SRMS, IL1RN, TIMELESS, NUP37,
EXOSC9, RAD23B, CTCF, MCMBP, GART, ANP32A, MRPL24, PSMC6, GSTO1, PSMA4, PHF11, EMG1, CCDC59, MAPKAPK5, COL17A1, MANEA, HOXA10-HOXA9, SLC27A3, LOC128966597, AKAP8, SLC43A3, FERMT1, CRTAP, ATAD2, NOL8,
CRYBG1, UMPS, XPO4, FHL2, PRMT1, HMGN1, GABRP, NIT2, SNX5, ANP32E, BANF1, NFKB1, UCHL5, CCNF, NPM3, PRR15L, TM9SF3, H2AX, POLE2, SLC25A2, RAB33B, IFRD2, RRM1, CNOT9, HSPE1,
PAICS, MYH2, FJX1, TNIP1, MGST2, HADH, TARBP2, PUM3, DNAAF5, POLD1, RYR1, NDC1, PFAS, SNRNP40, REEP5, KPNA2, CENPI, ELP5, CD320, KANK1, BASP1, DNA2, MRPL3, PUS7, WDHD1,
ZNF274, CSRP3, PFN1, BNC1, EXO1, INAVA, BUB1B, MRPS16, BMAL2, ADH5, NNT, TUBGCP5, RNF146, KAT5, S100A2, WDR77, PROSER1, SPINK5, SMARCB1, PTPN3, DSG3, GNL3, CDC6, CHAF1A, USP3,
TSKU, NUP42, KRT13, MPDU1, LINS1, SPRR1B, NIP7, COX6A2, KRT15, UCK2, ALDH3A1, FASTKD2, HAUS7, NT5E, GLOD4, GTF3A, HNRNPF, YWHAH, PLOD3, DONSON, HMGN4, PSMG1, ATRIP, NCS1, DSG2,
TGFBRAP1, SHMT2, COQ2, LRRC41, CTSL, SNRPG, HNRNPD, QTRT1, AK6, INTS14, GPN1, PHOSPHO2-KLHL23, HOMER3, SPTLC1, KRT6B, LANCL2, COL4A1, RAB35, PTPRZ1, TLK1, TFDP1, APOBEC3A_B, HELLS, RRS1, CEBPG,
CDC123, GABPA, TMEM11, POLR2D, SRSF4, TMX1, TUBGCP3, MAGOHB, ITPA, WDR12, PPP1R14B, CMPK1, SRSF7, FAIM, CLIP1, TMPRSS11E, MYH6, BAZ1A, TTC19, PPP3CC, NMU, CCNC, FBXO17, KLK10, REV1,
STIL, ORC6, SELENOT, TTC27, ARHGDIA, RAPGEFL1, SIAH2, TACC2, PLEKHJ1, ERH, IRF6, DNAJC5, CBX5, MCM4, BID, DNAJC2, HDAC2, NOC3L, ANXA3, CD58, CRYAB, CNBP, RIOX2, C1GALT1C1, PSMA3,
SUMO4, MAP3K20, INPP1, PTPN20, SPRY2, VRK2, PTMA, LARP7, RBX1, MTX2, TMSB15C, SUCLG2, ZMYND11, CYCS, NCKAP1, HSPB1, AHSA1, SEPTIN9, EFHD2, PPP1R8, TNNI2, PRPF19, DPP3, SPPL2A, TDP1,
PPP4R1, MRPL35, TRA2B, LRIG1, RAB38, SLC3A2, DSN1, MARCHF7, TMEM243, OVOL2, HOXA11, MYL2, NOP14, KATNBL1, SSB, TYMS, PRCC, UPP1, AMMECR1, MDFI, LSM7, NDUFAF4, DSC3, MYH7, TPM3,
GJB3, ASPSCR1, DDX47, HOXA7, AVEN, LSM2, EWSR1, PTBP1, BCHE, MTG1, DAZAP1, EIF3B, HSPA8, ARMCX5, HRAS, KIF22, ESRP1, ACOT9, VAV3, CSE1L, ALG5, CAND1, CDKN1B, SMC5, SMYD5,
GGA3, DUSP11, PRDX4, KRT16, NT5C, CHD9, HLF, DNM1L, SMN2, NSMCE4A, FOXE1, PARP2, IFNGR2, CCT7, RAD54B, MPZL2, TP53I3, WEE1, REEP4, PSMB9, LSM6, TAF15, CCT8, CNTRL, THOC7,
E2F8, GSTT1, SMYD2, CDX1, GUF1, MYO19, POLE3, OPA3, NUP107, ITGB1BP2, SET, SLURP1, GGCT, HOXB9, CHTOP, TWF1, EIF6, SNRPF, EMC9, ARTN, POGK, NASP, APOBEC3C, RNPEP, UGGT1,
ARFGAP2, MAT2B, CASP3, HAT1, GSAP, FLOT2, TRAF4, ACSM1, TUBGCP4, THAP4, METTL4, DARS1, BYSL, PALB2, FAT2, SERPINB2, MRPL39, MYL11, PYDC1, HOXA2, BUB3, RPS6KA4, CISD1, ILKAP, DUS1L,
S100A14, CCT5, TXNDC9, ESPL1, YJU2, ADGRA3, COL4A6, TRIB3, FASTKD1, CLCA2, PAGR1, THAP10, ANXA8L1, UBQLN2, NRIP1, TFAM, DSCC1, ERO1A, MRM1, CAPN15, BUB1B-PAK6, MRPL19, HINT1, PDGFA, SFRP1,
MST1R, LY6D, FASTKD4, CLDN7, IFI16, CCT2, SPRR3, ELOVL1, MYO5C, PRPF38B, RAD51B, NLE1, FUS, LSM3, VPREB1, HERC6, UGP2, ITGB5, IFIT5, SH2D4A, LOC124905557, HNRNPK, ST20-MTHFS, SAP30BP, ANAPC10,
DDX54, BLOC1S1, FAM216A, RAB11FIP2, UBE2S, ELOF1, NEK3, PES1, MRPS35, NAA15, EIF5, MGMT, BAZ2B, SPCS3, PMPCA, TRMO, ZFYVE21, POLR3E, KBTBD2, AK8, USP1, IPO4, MOK, STX17, SMPX,
CENPQ, MTHFD2L, SLC7A1, DEAF1, CLDN8, MRPS34, RBM10, PSMC3, GGH, LOC124907012, CNPY2, PRKX, CALML5, ZFP36L2, CBFB, PAXIP1, GFUS, ARSJ, TRDN, ANXA7, LNPEP, CAPZA1, PACSIN3, TMSB4X, UBE2D3,
SLC16A1, TRIP6, MACROH2A2, EPCAM, LSM12, RFC5, NUP205, KCTD9, METTL16, SH3TC1, GPD2, COPS3, MYF6, MRPL4, SVIL, RAD54L, PHC2, MAPK1IP1L, PDCL3, EIPR1, LRFN4, CUL5, ZFP30, MMADHC, YAF2,
PPP1CB, PCBP1, PGAM2, MCUB, LAD1, ZBTB32, CDK2AP1, GTF2H4, ZNF282, SYNPO2L, CCND2, SCYL3, ZBED2, NOP2, RXYLT1, ZFP37, CBX3, ICE2, TGM1, LAMP5, CCDC88C, STYK1, DNAJC7, VDAC1, PSMC1,
CDC42SE1, POLR1F, DHX30, RPP38, PMM2, TBC1D2, U2SURP, LILRA6, FKBP11, GALNT12, MED28, MYL1, CDV3, ZNF207, TFCP2L1, PPIB, ZKSCAN2, CCDC91, DNAJB14, HSPH1, CCL19, RHBG, HNRNPDL, GRHL2, CUL4A,
WTAP, UBA2, ECM1, WDR18, VPREB3, SGK1, ZWILCH, MOB1A, CLPX, HMGA1, PDS5A, CNTLN, TLR3, XRCC3, RHBDF2, PRR11, PARVB, NDUFS3, STAT5B, ICOS, PSTPIP2, STXBP3, FPGS, SPARCL1, GMPPB,
TOE1, BCS1L, PLEK2, MDFIC, PAX6, MYBL1, TRAPPC13, ERLIN1, GPALPP1, FCER1A, PPIH, CSTA, COBLL1, NXT1, GMFB, CCT6A, RHCG, KLK8, DLK2, INTS7, ZNF33B, CCT4, MEPCE, METTL8, SCMH1,
CNIH4, PRDM13, EIF4A1, PSMA2, FAM111A, ENTPD6, PMS1, TCHH, SNRPB2, SLC25A32, CLDN1, ISOC2, SEH1L, GEMIN2, PMEPA1, TKT, MTERF3, H3-3B, CASD1, DENND1A, NF2, ZFX, ZNF248, SLC25A12, G3BP1,
EXPH5, PDIA5, COA7, CPSF6, ZNHIT2, ARHGAP15, KLK13, RGS20, BOP1, DHRS7, EFS, GOLT1B, ZNF551, PTPN13, UXT, CETN3, CCT3, BAG3, ZDHHC13, LAMB3, KCTD15, APOLD1, PCNT, CTAGE8, QTRT2

Gene set: CRCGN015_MCF10A.WT.HP_24H:K09
trichostatin-a 1.11 um perturbation at 24 h in MCF10A.WT.HP (Carcinogenome)
